CPC019 A549 24H-BRD-K33720404-10.0
Homo sapiens, Enrichr library LINCS L1000 Chem Pert

Set type: genes differentially expressed after treatment with a drug or compound
Resource: https://clue.io/

Up-regulated or higher (62):
- SH3BP5 (SH3 domain binding protein 5)
- NPAS2 (neuronal PAS domain protein 2)
- TBC1D1 (TBC1 domain family member 1)
- PLSCR2 (phospholipid scramblase 2)
- PPCDC (phosphopantothenoylcysteine decarboxylase)
- TRAM2 (translocation associated membrane protein 2)
- ATP6V0C (ATPase H+ transporting V0 subunit c)
- SLC38A6 (solute carrier family 38 member 6)
- ERC2 (ELKS/RAB6-interacting/CAST family member 2)
- FOXRED2 (FAD dependent oxidoreductase domain containing 2)
- LEPR (leptin receptor)
- ATP2B2 (ATPase plasma membrane Ca2+ transporting 2)
- ALG8 (ALG8 alpha-1,3-glucosyltransferase)
- SHTN1 (shootin 1)
- SOS2 (SOS Ras/Rho guanine nucleotide exchange factor 2)
- ADRA2B (adrenoceptor alpha 2B)
- TRIM13 (tripartite motif containing 13)
- WASHC3 (WASH complex subunit 3)
- PLP1 (proteolipid protein 1)
- PODXL (podocalyxin like)
- SLC29A1 (solute carrier family 29 member 1 (Augustine blood group))
- GNL3L (G protein nucleolar 3 like)
- ASRGL1 (asparaginase and isoaspartyl peptidase 1)
- TATDN2 (TatD DNase domain containing 2)
- CEP68 (centrosomal protein 68)
- FSD1 (fibronectin type III and SPRY domain containing 1)
- CLCNKB (chloride voltage-gated channel Kb)
- MIA2 (MIA SH3 domain ER export factor 2)
- POP5 (POP5 ribonuclease P/MRP subunit)
- SLC30A10 (solute carrier family 30 member 10)
- NPC1 (NPC intracellular cholesterol transporter 1)
- ABCA5 (ATP binding cassette subfamily A member 5)
- NPRL3 (NPR3 like, GATOR1 complex subunit)
- GRID2 (glutamate ionotropic receptor delta type subunit 2)
- TAF6 (TATA-box binding protein associated factor 6)
- PIN1 (peptidylprolyl cis/trans isomerase, NIMA-interacting 1)
- CLU (clusterin)
- PLXNB1 (plexin B1)
- ADCY2 (adenylate cyclase 2)
- PLXDC1 (plexin domain containing 1)
- ANP32A (acidic nuclear phosphoprotein 32 family member A)
- SNCA (synuclein alpha)
- CDH3 (cadherin 3)
- PKP3 (plakophilin 3)
- ATXN10 (ataxin 10)
- RFX1 (regulatory factor X1)
- PLS3 (plastin 3)
- CPD (carboxypeptidase D)
- SRPK3 (SRSF protein kinase 3)
- ITGA2B (integrin subunit alpha 2b)
- NEU2 (neuraminidase 2)
- C2CD5 (C2 calcium dependent domain containing 5)
- RIMS2 (regulating synaptic membrane exocytosis 2)
- ATOSB (atos homolog B)
- ABCA6 (ATP binding cassette subfamily A member 6)
- CEP76 (centrosomal protein 76)
- APOBR (apolipoprotein B receptor)
- ENSA (endosulfine alpha)
- AOX1 (aldehyde oxidase 1)
- HOMER2 (homer scaffold protein 2)
- EIF6 (eukaryotic translation initiation factor 6)
- HSD17B11 (hydroxysteroid 17-beta dehydrogenase 11)

Down-regulated or lower (50):
- ACTR5 (actin related protein 5)
- ADGRE3 (adhesion G protein-coupled receptor E3)
- AICDA (activation induced cytidine deaminase)
- AK2 (adenylate kinase 2)
- APAF1 (apoptotic peptidase activating factor 1)
- APPBP2 (amyloid beta precursor protein binding protein 2)
- ASB8 (ankyrin repeat and SOCS box containing 8)
- ATP6V1D (ATPase H+ transporting V1 subunit D)
- ATRX (ATRX chromatin remodeler)
- BABAM2 (BRISC and BRCA1 A complex member 2)
- CACNG2 (calcium voltage-gated channel auxiliary subunit gamma 2)
- CAPN1 (calpain 1)
- CDHR5 (cadherin related family member 5)
- CHERP (calcium homeostasis endoplasmic reticulum protein)
- CLEC7A (C-type lectin domain containing 7A)
- CLN5 (CLN5 lysosomal BMP synthase)
- CNOT3 (CCR4-NOT transcription complex subunit 3)
- CNOT8 (CCR4-NOT transcription complex subunit 8)
- CNTLN (centlein)
- DDR1 (discoidin domain receptor tyrosine kinase 1)
- DEGS1 (delta 4-desaturase, sphingolipid 1)
- DENR (density regulated re-initiation and release factor)
- DRD1 (dopamine receptor D1)
- DUSP3 (dual specificity phosphatase 3)
- GDF2 (growth differentiation factor 2)
- GMIP (GEM interacting protein)
- GRM1 (glutamate metabotropic receptor 1)
- GUCY1A2 (guanylate cyclase 1 soluble subunit alpha 2)
- IER3IP1 (immediate early response 3 interacting protein 1)
- IFT81 (intraflagellar transport 81)
- IL1B (interleukin 1 beta)
- INPP1 (inositol polyphosphate-1-phosphatase)
- KIFBP (kinesin family binding protein)
- LAMA3 (laminin subunit alpha 3)
- LRRC41 (leucine rich repeat containing 41)
- MELK (maternal embryonic leucine zipper kinase)
- OR10J1 (olfactory receptor family 10 subfamily J member 1)
- OXCT1 (3-oxoacid CoA-transferase 1)
- PLEKHH3 (pleckstrin homology, MyTH4 and FERM domain containing H3)
- PTPRC (protein tyrosine phosphatase receptor type C)
- RAB31 (RAB31, member RAS oncogene family)
- RETREG2 (reticulophagy regulator family member 2)
- RPL39L (ribosomal protein L39 like)
- STAT5B (signal transducer and activator of transcription 5B)
- TGFBR2 (transforming growth factor beta receptor 2)
- TMCO1 (transmembrane and coiled-coil domains 1)
- TP53BP1 (tumor protein p53 binding protein 1)
- ZDHHC6 (zDHHC palmitoyltransferase 6)
- ZNF821 (zinc finger protein 821)
- ZNF83 (zinc finger protein 83)
